# CPC008 VCAP 6H-ncgc00181381-01-10.0

Organism: Homo sapiens
Source: Enrichr library LINCS L1000 Chem Pert
Set type: genes differentially expressed after treatment with a drug or compound
Resource: https://clue.io/

Up-regulated or higher (50):
ACTB, ADAMTS2, AHCYL2, AKAP13, ANKRD12, BCAT1, BNIP3L, C5, CALM1, CALU, CCHCR1, CCNA2, CDC42EP1, CENPN, CHRNA3, CREM, CRYGB, CYP39A1, DCAF17, DOCK9, EHD3, ERC2, GAPDH, GYPA, H2BC8,
MELK, MNAT1, P4HTM, PAK4, PGRMC1, PLP1, PLS1, PLS3, PLXDC1, PLXNA1, PLXNB1, PODXL, POLR3F, RPL18, SLC22A1, SLC3A2, SOD2, SOX11, SPACA9, SPINK2, SPPL2B, SRGN, SSTR3, TBXA2R, TM4SF1

Down-regulated or lower (21):
- IFRD2 (interferon related developmental regulator 2)
- ACTL7A (actin like 7A)
- KLHL26 (kelch like family member 26)
- KCNN4 (potassium calcium-activated channel subfamily N member 4)
- RPAIN (RPA interacting protein)
- ZNF10 (zinc finger protein 10)
- BCAT2 (branched chain amino acid transaminase 2)
- NPAS2 (neuronal PAS domain protein 2)
- KCNA10 (potassium voltage-gated channel subfamily A member 10)
- ASMT (acetylserotonin O-methyltransferase)
- LAMB4 (laminin subunit beta 4)
- ASAH1 (N-acylsphingosine amidohydrolase 1)
- ZNF232 (zinc finger protein 232)
- KRT8P12 (keratin 8 pseudogene 12)
- GALR2 (galanin receptor 2)
- SNX11 (sorting nexin 11)
- LBP (lipopolysaccharide binding protein)
- CHRNA5 (cholinergic receptor nicotinic alpha 5 subunit)
- BTF3P11 (basic transcription factor 3 pseudogene 11)
- EIF4EBP1 (eukaryotic translation initiation factor 4E binding protein 1)
- RABEPK (Rab9 effector protein with kelch motifs)
